# daunorubicin-4983

Organism: Homo sapiens
Source: Harmonizome dataset CMAP Signatures of Differentially Expressed Genes for Small Molecules
Set type: small molecule perturbation
Association: gene-small molecule associations by differential expression of gene following small molecule perturbation
Measurement: gene expression by microarray

Increased expression (97):
- KCNH6 (potassium voltage-gated channel subfamily H member 6)
- SSX1 (SSX family member 1)
- MTSS2 (MTSS I-BAR domain containing 2)
- ADAM19 (ADAM metallopeptidase domain 19)
- SYT13 (synaptotagmin 13)
- VWA5A (von Willebrand factor A domain containing 5A)
- CRISP2 (cysteine rich secretory protein 2)
- SERPINA5 (serpin family A member 5)
- FGF22 (fibroblast growth factor 22)
- H1-6 (H1.6 linker histone, cluster member)
- PDLIM5 (PDZ and LIM domain 5)
- TFDP3 (transcription factor Dp family member 3)
- S100A9 (S100 calcium binding protein A9)
- CD6 (CD6 molecule)
- MOB3B (MOB kinase activator 3B)
- RPS2 (ribosomal protein S2)
- DCBLD2 (discoidin, CUB and LCCL domain containing 2)
- DSPP (dentin sialophosphoprotein)
- BCL2L10 (BCL2 like 10)
- EGFL7 (EGF like domain multiple 7)
- STS (steroid sulfatase)
- PARVB (parvin beta)
- PTPN22 (protein tyrosine phosphatase non-receptor type 22)
- SCN1B (sodium voltage-gated channel beta subunit 1)
- RFTN1 (raftlin, lipid raft linker 1)
- MEG3 (maternally expressed 3)
- KRT20 (keratin 20)
- TCTN2 (tectonic family member 2)
- HOXB2 (homeobox B2)
- ZYX (zyxin)
- SASH3 (SAM and SH3 domain containing 3)
- VARS1 (valyl-tRNA synthetase 1)
- BCAM (basal cell adhesion molecule (Lutheran blood group))
- PIN1 (peptidylprolyl cis/trans isomerase, NIMA-interacting 1)
- CASP5 (caspase 5)
- ABCA7 (ATP binding cassette subfamily A member 7)
- ZNF407 (zinc finger protein 407)
- ADAM15 (ADAM metallopeptidase domain 15)
- GAMT (guanidinoacetate N-methyltransferase)
- FSCN1 (fascin actin-bundling protein 1)
- TPMT (thiopurine S-methyltransferase)
- GRPR (gastrin releasing peptide receptor)
- SNTA1 (syntrophin alpha 1)
- PCOTH (prostate and testis expressed opposite C1QTNF9B and MIPEP)
- EPM2A (EPM2A glucan phosphatase, laforin)
- ADISSP (adipose secreted signaling protein)
- UNC93B1 (unc-93B1 regulator of TLR signaling)
- TP53I11 (tumor protein p53 inducible protein 11)
- TIMP3 (TIMP metallopeptidase inhibitor 3)
- NDRG2 (NDRG family member 2)
- CD79B (CD79b molecule)
- H3C2 (H3 clustered histone 2)
- ALOX15B (arachidonate 15-lipoxygenase type B)
- SERPINA3 (serpin family A member 3)
- TP63 (tumor protein p63)
- ALDH3B1 (aldehyde dehydrogenase 3 family member B1)
- DHX34 (DExH-box helicase 34)
- HCN2 (hyperpolarization activated cyclic nucleotide gated potassium and sodium channel 2)
- FKBP8 (FKBP prolyl isomerase 8)
- SPINK1 (serine peptidase inhibitor Kazal type 1)
- CDHR2 (cadherin related family member 2)
- ACTG2 (actin gamma 2, smooth muscle)
- GPC3 (glypican 3)
- CTSZ (cathepsin Z)
- LYVE1 (lymphatic vessel endothelial hyaluronan receptor 1)
- PLAT (plasminogen activator, tissue type)
- CACNG1 (calcium voltage-gated channel auxiliary subunit gamma 1)
- DNAJC4 (DnaJ heat shock protein family (Hsp40) member C4)
- S100A11 (S100 calcium binding protein A11)
- HOMER3 (homer scaffold protein 3)
- NR4A1 (nuclear receptor subfamily 4 group A member 1)
- RPL29 (ribosomal protein L29)
- TMPRSS15 (transmembrane serine protease 15)
- ITIH2 (inter-alpha-trypsin inhibitor heavy chain 2)
- BAZ1B (bromodomain adjacent to zinc finger domain 1B)
- NFKBIB (NFKB inhibitor beta)
- TBXA2R (thromboxane A2 receptor)
- ZNF44 (zinc finger protein 44)
- TAT (tyrosine aminotransferase)
- ACSL5 (acyl-CoA synthetase long chain family member 5)
- ARHGDIB (Rho GDP dissociation inhibitor beta)
- PTGDS (prostaglandin D2 synthase)
- VSNL1 (visinin like 1)
- AKR1B10 (aldo-keto reductase family 1 member B10)
- SVEP1 (sushi, von Willebrand factor type A, EGF and pentraxin domain containing 1)
- GSPT1 (G1 to S phase transition 1)
- MMP3 (matrix metallopeptidase 3)
- EPHB6 (EPH receptor B6)
- NPM3 (nucleophosmin/nucleoplasmin 3)
- GCHFR (GTP cyclohydrolase I feedback regulator)
- FSCN3 (fascin actin-bundling protein 3)
- KIF1C (kinesin family member 1C)
- BGLAP (bone gamma-carboxyglutamate protein)
- PAX2 (paired box 2)
- SPON1 (spondin 1)
- GM2A (ganglioside GM2 activator)
- TRIM10 (tripartite motif containing 10)

Decreased expression (100):
H4C3, RANBP6, MAD2L1BP, EIF4ENIF1, ZBTB3, GTF2H2B, PLK2, RAB20, TSC22D1, CDR2, DDIT4, ZBTB24, EFNA1, ZNF85, SMAD7, ZNF189, EGR3, TYW2, E2F6, IRX5, TOPORS, HAUS3, HSPBAP1, MIR22HG, HOXC6,
SETD1B, PLEKHF2, EFNA4, MSL2, YRDC, NUP153, ID2, IER5, ZNF322P1, CEBPB, OSR2, HOXA5, ZNF267, ANKRD49, ZBED5, RNF113A, RPP38, ASTE1, FOXC1, SLC38A2, RGS16, KANSL2, SERTAD2, RBM7, RNF139,
FADD, RHOB, IER2, SEC24B, RASGRP1, ID3, TXNIP, ZNF273, BCL10, DNAAF2, OXSM, NFKBIA, TIPARP, KLF10, URGCP, MYC, FBXO5, KIAA0232, SLC61A1, ARID5B, TRIM13, ZNF443, PPM1D, IER3, FOXA1,
PNRC1, SLC30A1, AMIGO2, MORC3, CENPC, BANP, RND3, ZNF165, EPPK1, TRIB1, PCF11, MPHOSPH10, METTL18, ARL4A, AEN, ZNF217, LEMD3, NXT1, JMJD1C, ZNF302, ZNF14, SPATA2L, ID1, CDCA4, PEX11B
